# BRD-K87909389_alvocidib_HS578T_3_h_0.04_um

Organism: Homo sapiens
Source: Harmonizome dataset LINCS L1000 CMAP Signatures of Differentially Expressed Genes for Small Molecules
Set type: small molecule perturbation
Association: gene-small molecule associations by differential expression of gene following small molecule perturbation
Measurement: gene expression by L1000 assay

Increased expression (65):
- VWA5A (von Willebrand factor A domain containing 5A)
- SEL1L3 (SEL1L family member 3)
- CPA3 (carboxypeptidase A3)
- OSBPL10 (oxysterol binding protein like 10)
- MAOA (monoamine oxidase A)
- TPD52 (tumor protein D52)
- CILP (cartilage intermediate layer protein)
- GRIA2 (glutamate ionotropic receptor AMPA type subunit 2)
- OLFM1 (olfactomedin 1)
- SLC26A2 (solute carrier family 26 member 2)
- MMP9 (matrix metallopeptidase 9)
- EIF2S3 (eukaryotic translation initiation factor 2 subunit gamma)
- 1060P11.3
- NTS (neurotensin)
- LANCL1 (LanC like glutathione S-transferase 1)
- LTF (lactotransferrin)
- SERPINI1 (serpin family I member 1)
- TUSC3 (tumor suppressor candidate 3)
- APLP2 (amyloid beta precursor like protein 2)
- GM2A (ganglioside GM2 activator)
- IFITM3 (interferon induced transmembrane protein 3)
- AKR1C2 (aldo-keto reductase family 1 member C2)
- SCNN1A (sodium channel epithelial 1 subunit alpha)
- FBLN1 (fibulin 1)
- GNB5 (G protein subunit beta 5)
- FOLR1 (folate receptor alpha)
- GPX3 (glutathione peroxidase 3)
- TFPI2 (tissue factor pathway inhibitor 2)
- SRPX (sushi repeat containing protein X-linked)
- PAX8 (paired box 8)
- SERPINE2 (serpin family E member 2)
- GALNT12 (polypeptide N-acetylgalactosaminyltransferase 12)
- SKIC8 (SKI8 subunit of superkiller complex)
- ME1 (malic enzyme 1)
- A2M (alpha-2-macroglobulin)
- TSPAN13 (tetraspanin 13)
- SLPI (secretory leukocyte peptidase inhibitor)
- NPTN (neuroplastin)
- AKR1B10 (aldo-keto reductase family 1 member B10)
- TMEM47 (transmembrane protein 47)
- RTN1 (reticulon 1)
- DCN (decorin)
- FBN2 (fibrillin 2)
- CGA (glycoprotein hormones, alpha polypeptide)
- DNAJC12 (DnaJ heat shock protein family (Hsp40) member C12)
- AKR1C1 (aldo-keto reductase family 1 member C1)
- CLU (clusterin)
- SFTPB (surfactant protein B)
- STXBP1 (syntaxin binding protein 1)
- CARMIL1 (capping protein regulator and myosin 1 linker 1)
- PAPSS1 (3'-phosphoadenosine 5'-phosphosulfate synthase 1)
- WFDC2 (WAP four-disulfide core domain 2)
- MMP10 (matrix metallopeptidase 10)
- SPON1 (spondin 1)
- CFB (complement factor B)
- GLG1 (golgi glycoprotein 1)
- EIF5A (eukaryotic translation initiation factor 5A)
- SPP1 (secreted phosphoprotein 1)
- COL3A1 (collagen type III alpha 1 chain)
- IDO1 (indoleamine 2,3-dioxygenase 1)
- LPL (lipoprotein lipase)
- SFTPC (surfactant protein C)
- CD36 (CD36 molecule (CD36 blood group))
- CYFIP1 (cytoplasmic FMR1 interacting protein 1)
- ADH1B (alcohol dehydrogenase 1B (class I), beta polypeptide)

Decreased expression (99):
- AURKA (aurora kinase A)
- KLHL9 (kelch like family member 9)
- CBR3 (carbonyl reductase 3)
- PHLDA1 (pleckstrin homology like domain family A member 1)
- CEBPB (CCAAT enhancer binding protein beta)
- RPP38 (ribonuclease P/MRP subunit p38)
- NOP56 (NOP56 ribonucleoprotein)
- BAMBI (BMP and activin membrane bound inhibitor)
- MAF (MAF bZIP transcription factor)
- INSIG1 (insulin induced gene 1)
- E2F3 (E2F transcription factor 3)
- JMJD6 (jumonji domain containing 6, arginine demethylase and lysine hydroxylase)
- MYBL1 (MYB proto-oncogene like 1)
- FBXO5 (F-box protein 5)
- TSC22D2 (TSC22 domain family member 2)
- RRS1 (regulator of ribosome synthesis 1)
- FOSL2 (FOS like 2, AP-1 transcription factor subunit)
- DDX3Y (DEAD-box helicase 3 Y-linked)
- ZNF217 (zinc finger protein 217)
- SHB (SH2 domain containing adaptor protein B)
- ARL4C (ARF like GTPase 4C)
- CEBPG (CCAAT enhancer binding protein gamma)
- CXCL12 (C-X-C motif chemokine ligand 12)
- DDIT3 (DNA damage inducible transcript 3)
- SULF1 (sulfatase 1)
- KDM3A (lysine demethylase 3A)
- JAG1 (jagged canonical Notch ligand 1)
- BARD1 (BRCA1 associated RING domain 1)
- NFIL3 (nuclear factor, interleukin 3 regulated)
- ARID5B (AT-rich interaction domain 5B)
- MED17 (mediator complex subunit 17)
- CELF2 (CUGBP Elav-like family member 2)
- IGFBP5 (insulin like growth factor binding protein 5)
- EIF5 (eukaryotic translation initiation factor 5)
- CITED2 (Cbp/p300 interacting transactivator with ED-rich tail 2)
- DLX2 (distal-less homeobox 2)
- RBM15 (RNA binding motif protein 15)
- SOX9 (SRY-box transcription factor 9)
- FBXO11 (F-box protein 11)
- RAD51C (RAD51 paralog C)
- THBS1 (thrombospondin 1)
- SLC38A2 (solute carrier family 38 member 2)
- POLR1C (RNA polymerase I and III subunit C)
- CDC42EP3 (CDC42 effector protein 3)
- CCNE2 (cyclin E2)
- HOXA1 (homeobox A1)
- IER2 (immediate early response 2)
- CCNF (cyclin F)
- HNRNPDL (heterogeneous nuclear ribonucleoprotein D like)
- ID3 (inhibitor of DNA binding 3)
- IER5 (immediate early response 5)
- CFLAR (CASP8 and FADD like apoptosis regulator)
- HERPUD1 (homocysteine inducible ER protein with ubiquitin like domain 1)
- GADD45B (growth arrest and DNA damage inducible beta)
- CD44 (CD44 molecule (IN blood group))
- SCAF8 (SR-related CTD associated factor 8)
- XBP1 (X-box binding protein 1)
- HES1 (hes family bHLH transcription factor 1)
- ADM (adrenomedullin)
- MCL1 (MCL1 apoptosis regulator, BCL2 family member)
- HOXA10 (homeobox A10)
- TFAP2C (transcription factor AP-2 gamma)
- ID2 (inhibitor of DNA binding 2)
- CDCA4 (cell division cycle associated 4)
- MAFB (MAF bZIP transcription factor B)
- SLC5A3 (solute carrier family 5 member 3)
- CDC25A (cell division cycle 25A)
- ZCCHC2 (zinc finger CCHC-type containing 2)
- AZGP1 (alpha-2-glycoprotein 1, zinc-binding)
- ARL4A (ARF like GTPase 4A)
- HMOX1 (heme oxygenase 1)
- PTPRO (protein tyrosine phosphatase receptor type O)
- GADD45A (growth arrest and DNA damage inducible alpha)
- SMAD3 (SMAD family member 3)
- H2AX (H2A.X variant histone)
- SGK1 (serum/glucocorticoid regulated kinase 1)
- RPL37A (ribosomal protein L37a)
- HOXA5 (homeobox A5)
- IER3 (immediate early response 3)
- TNFRSF11B (TNF receptor superfamily member 11b)
- STC1 (stanniocalcin 1)
- ZNF232 (zinc finger protein 232)
- DDIT4 (DNA damage inducible transcript 4)
- FZD7 (frizzled class receptor 7)
- RSBN1 (round spermatid basic protein 1)
- BCOR (BCL6 corepressor)
- DNAJB1 (DnaJ heat shock protein family (Hsp40) member B1)
- MYB (MYB proto-oncogene, transcription factor)
- LDLR (low density lipoprotein receptor)
- SLC2A3 (solute carrier family 2 member 3)
- ZFP36L2 (ZFP36 like 2 zinc finger CCCH-type)
- SAP30 (Sin3A associated protein 30)
- JUN (Jun proto-oncogene, AP-1 transcription factor subunit)
- MAT2A (methionine adenosyltransferase 2A)
- TLR4 (toll like receptor 4)
- ARHGEF2 (Rho/Rac guanine nucleotide exchange factor 2)
- MTERF3 (mitochondrial transcription termination factor 3)
- DUSP6 (dual specificity phosphatase 6)
- HILPDA (hypoxia inducible lipid droplet associated)
